Organism: Homo sapiens
Source: Harmonizome dataset Carcinogenome Chemical Perturbation Carcinogenicity Signatures
Set type: small molecule perturbation
Association: gene-small molecule perturbation associations by differential expression of gene following small molecule perturbation
Measurement: gene expression by L1000 assay

Increased expression (27):
MAP7 UBQLN2 NUDT9 BACE2 P4HTM SNX7 EPHB2 NOTCH1 LCN2 MLLT11 PNKP LYN CXCL2 PTK2 KCNK1 TUBGCP5 HOXA10 HYOU1 HPCA KIF14 GPATCH8 GFOD1 DIPK1A TNP1 GSTZ1
GPER1 DSN1

Decreased expression (28):
FASTKD5, IARS2, MYC, ST6GALNAC2, IER3, HSD17B11, ZNF586, CCNB1, DNM1L, SLC7A5, CASP7, BDH1, PCNA, ARID5B, CDC20, LDHD, EIF5, GNAS, UBE3C, SNX11, PRPF4, HEATR1, PLEKHJ1, TARBP1, HMOX1,
EGFL6, HOXC5, TLCD3A

Set: CRCGN014_HEPG2_3H:F20
spironolactone 20.64 um perturbation at 3 h in HEPG2 (Carcinogenome)
